Organism: Homo sapiens
Source: Harmonizome dataset NIBR DRUG-seq U2OS MoA Box Gene Expression Profiles
Set type: drug perturbation
Association: gene-drug perturbation associations by differential expression of gene following drug perturbation
Measurement: gene expression by RNA-seq

Increased expression (6):
- TIMM8B (translocase of inner mitochondrial membrane 8 homolog B)
- RPS28 (ribosomal protein S28)
- DCAF7 (DDB1 and CUL4 associated factor 7)
- SRMS (src-related kinase lacking C-terminal regulatory tyrosine and N-terminal myristylation sites)
- SPIDR (scaffold protein involved in DNA repair)
- MVK (mevalonate kinase)

Gene set: AD-83-MW95_1uM
Dose=1uM, Caffeine, Adenosine A2a receptor antagonist;Chitinase antagonist targeting ADORA2A, CHIA (Novartis, 2519)
Link: https://pubchem.ncbi.nlm.nih.gov/compound/2519
